# deferoxamine-3760

Organism: Homo sapiens
Source: Harmonizome dataset CMAP Signatures of Differentially Expressed Genes for Small Molecules
Set type: small molecule perturbation
Association: gene-small molecule associations by differential expression of gene following small molecule perturbation
Measurement: gene expression by microarray

Increased expression (100):
- AADAC (arylacetamide deacetylase)
- ACTC1 (actin alpha cardiac muscle 1)
- ADAM8 (ADAM metallopeptidase domain 8)
- ADCY2 (adenylate cyclase 2)
- ADGRE3 (adhesion G protein-coupled receptor E3)
- ADH1B (alcohol dehydrogenase 1B (class I), beta polypeptide)
- AKAP6 (A-kinase anchoring protein 6)
- ALLC (allantoicase)
- ALOXE3 (arachidonate epidermal lipoxygenase 3)
- ANGPTL4 (angiopoietin like 4)
- ANKH (ANKH inorganic pyrophosphate transport regulator)
- ARNT2 (aryl hydrocarbon receptor nuclear translocator 2)
- BBC3 (BCL2 binding component 3)
- BCAM (basal cell adhesion molecule (Lutheran blood group))
- BMP6 (bone morphogenetic protein 6)
- BTNL3 (butyrophilin like 3)
- CACNG4 (calcium voltage-gated channel auxiliary subunit gamma 4)
- CD22 (CD22 molecule)
- CDH8 (cadherin 8)
- CDKL3 (cyclin dependent kinase like 3)
- CDKN1C (cyclin dependent kinase inhibitor 1C)
- CHI3L2 (chitinase 3 like 2)
- CLEC4E (C-type lectin domain family 4 member E)
- CNPY4 (canopy FGF signaling regulator 4)
- COL17A1 (collagen type XVII alpha 1 chain)
- COPZ2 (coat protein complex I subunit zeta 2)
- CRP (C-reactive protein)
- CRTC1 (CREB regulated transcription coactivator 1)
- CYSLTR2 (cysteinyl leukotriene receptor 2)
- CYTH1 (cytohesin 1)
- DOCK5 (dedicator of cytokinesis 5)
- DRICH1 (aspartate rich 1)
- DTNB (dystrobrevin beta)
- DUOX2 (dual oxidase 2)
- EDA (ectodysplasin A)
- EGFL7 (EGF like domain multiple 7)
- ESS2 (ess-2 spliceosome associated protein)
- ETS1 (ETS proto-oncogene 1, transcription factor)
- FABP6 (fatty acid binding protein 6)
- FRMD4B (FERM domain containing 4B)
- FRMD8 (FERM domain containing 8)
- GRM8 (glutamate metabotropic receptor 8)
- GUCA1B (guanylate cyclase activator 1B)
- H3C1 (H3 clustered histone 1)
- HDC (histidine decarboxylase)
- HFE (homeostatic iron regulator)
- HLA-DRB4 (major histocompatibility complex, class II, DR beta 4)
- IL5RA (interleukin 5 receptor subunit alpha)
- ITGA8 (integrin subunit alpha 8)
- KLHL25 (kelch like family member 25)
- KLK13 (kallikrein related peptidase 13)
- LCAT (lecithin-cholesterol acyltransferase)
- LILRB2 (leukocyte immunoglobulin like receptor B2)
- MAP3K1 (mitogen-activated protein kinase kinase kinase 1)
- MFAP2 (microfibril associated protein 2)
- MFAP3L (microfibril associated protein 3 like)
- MON2 (MON2 regulator of endosome-to-Golgi trafficking)
- MPPE1 (metallophosphoesterase 1)
- MYOM1 (myomesin 1)
- NEAT1 (nuclear paraspeckle assembly transcript 1)
- NF1 (neurofibromin 1)
- NME8 (NME/NM23 family member 8)
- NPHP4 (nephrocystin 4)
- NPY6RP (neuropeptide Y receptor Y6, pseudogene)
- OLFML2B (olfactomedin like 2B)
- PAPPA (pappalysin 1)
- PBX1 (PBX homeobox 1)
- PBX2 (PBX homeobox 2)
- PDZK1IP1 (PDZK1 interacting protein 1)
- PGAP3 (post-GPI attachment to proteins phospholipase 3)
- PHF7 (PHD finger protein 7)
- PIP5K1A (phosphatidylinositol-4-phosphate 5-kinase type 1 alpha)
- PLA2G3 (phospholipase A2 group III)
- PLP1 (proteolipid protein 1)
- PNLIPRP2 (pancreatic lipase related protein 2 (gene/pseudogene))
- POU2F2 (POU class 2 homeobox 2)
- PRB1 (proline rich protein BstNI subfamily 1)
- PRKAR1B (protein kinase cAMP-dependent type I regulatory subunit beta)
- PSG1 (pregnancy specific beta-1-glycoprotein 1)
- SALL1 (spalt like transcription factor 1)
- SKIL (SKI like proto-oncogene)
- SLAMF7 (SLAM family member 7)
- SLC14A1 (solute carrier family 14 member 1 (Kidd blood group))
- SLC16A5 (solute carrier family 16 member 5)
- SLC35D1 (solute carrier family 35 member D1)
- SPATA6 (spermatogenesis associated 6)
- STAT6 (signal transducer and activator of transcription 6)
- SUPT20H (SPT20 homolog, SAGA complex component)
- SYN3 (synapsin III)
- SYNGR3 (synaptogyrin 3)
- SYP (synaptophysin)
- TADA3 (transcriptional adaptor 3)
- TBCD (tubulin folding cofactor D)
- TEX14 (testis expressed 14, intercellular bridge forming factor)
- TRIM3 (tripartite motif containing 3)
- UGT2B28 (UDP glucuronosyltransferase family 2 member B28)
- VHL (von Hippel-Lindau tumor suppressor)
- ZBTB7A (zinc finger and BTB domain containing 7A)
- ZC3H7B (zinc finger CCCH-type containing 7B)
- ZNF516 (zinc finger protein 516)

Decreased expression (97):
- ABHD8 (abhydrolase domain containing 8)
- ACADSB (acyl-CoA dehydrogenase short/branched chain)
- ANKRD36 (ankyrin repeat domain 36)
- AOC2 (amine oxidase copper containing 2)
- APBB1 (amyloid beta precursor protein binding family B member 1)
- ARRB2 (arrestin beta 2)
- BDKRB1 (bradykinin receptor B1)
- BMP4 (bone morphogenetic protein 4)
- C14orf93 (chromosome 14 open reading frame 93)
- CAMKMT (calmodulin-lysine N-methyltransferase)
- CCDC71 (coiled-coil domain containing 71)
- CD82 (CD82 molecule)
- CHM (CHM Rab escort protein)
- CHRNB1 (cholinergic receptor nicotinic beta 1 subunit)
- CINP (cyclin dependent kinase 2 interacting protein)
- CNNM1 (cyclin and CBS domain divalent metal cation transport mediator 1)
- COBL (cordon-bleu WH2 repeat protein)
- DAPP1 (dual adaptor of phosphotyrosine and 3-phosphoinositides 1)
- DNAL4 (dynein axonemal light chain 4)
- DSC2 (desmocollin 2)
- EGR2 (early growth response 2)
- ELSPBP1 (epididymal sperm binding protein 1)
- ERF (ETS2 repressor factor)
- ERN2 (endoplasmic reticulum to nucleus signaling 2)
- FAM186A (family with sequence similarity 186 member A)
- FGL1 (fibrinogen like 1)
- FHIP2B (FHF complex subunit HOOK interacting protein 2B)
- GABBR1 (gamma-aminobutyric acid type B receptor subunit 1)
- GNG7 (G protein subunit gamma 7)
- H1-3 (H1.3 linker histone, cluster member)
- HAAO (3-hydroxyanthranilate 3,4-dioxygenase)
- HAUS6 (HAUS augmin like complex subunit 6)
- HOXC11 (homeobox C11)
- INO80D (INO80 complex subunit D)
- KDM8 (lysine demethylase 8 (putative))
- KLHL36 (kelch like family member 36)
- LIFR (LIF receptor subunit alpha)
- LOC100127972
- LOC202181
- LOC729164
- LRRC37A4P (leucine rich repeat containing 37 member A4, pseudogene)
- LY86 (lymphocyte antigen 86)
- MAN2C1 (mannosidase alpha class 2C member 1)
- MATCAP2 (microtubule associated tyrosine carboxypeptidase 2)
- MMP3 (matrix metallopeptidase 3)
- MSANTD2 (Myb/SANT DNA binding domain containing 2)
- MTNAP1 (mitochondrial nucleoid associated protein 1)
- NDP (norrin cystine knot growth factor NDP)
- NFKBIL1 (NFKB inhibitor like 1)
- NOCT (nocturnin)
- NOD1 (nucleotide binding oligomerization domain containing 1)
- NT5M (5',3'-nucleotidase, mitochondrial)
- OR7E47P (olfactory receptor family 7 subfamily E member 47 pseudogene)
- OSGIN1 (oxidative stress induced growth inhibitor 1)
- PALMD (palmdelphin)
- PGP (phosphoglycolate phosphatase)
- PIGQ (phosphatidylinositol glycan anchor biosynthesis class Q)
- PLAAT4 (phospholipase A and acyltransferase 4)
- POLL (DNA polymerase lambda)
- POM121 (POM121 transmembrane nucleoporin)
- PRELID3A (PRELI domain containing 3A)
- PRPH (peripherin)
- PRSS53 (serine protease 53)
- RASSF8 (Ras association domain family member 8)
- RNF39 (ring finger protein 39)
- S1PR1 (sphingosine-1-phosphate receptor 1)
- SCUBE3 (signal peptide, CUB domain and EGF like domain containing 3)
- SH2D2A (SH2 domain containing 2A)
- SLC22A14 (solute carrier family 22 member 14)
- SLC4A8 (solute carrier family 4 member 8)
- SMG1 (SMG1 nonsense mediated mRNA decay associated PI3K related kinase)
- SOD3 (superoxide dismutase 3)
- SPSB1 (splA/ryanodine receptor domain and SOCS box containing 1)
- STARD3 (StAR related lipid transfer domain containing 3)
- SUSD4 (sushi domain containing 4)
- TAOK1 (TAO kinase 1)
- TCN1 (transcobalamin 1)
- THNSL1 (threonine synthase like 1)
- TIGD6 (tigger transposable element derived 6)
- TMEM8B (transmembrane protein 8B)
- TPCN1 (two pore segment channel 1)
- TRAC (T cell receptor alpha constant)
- TRIM25 (tripartite motif containing 25)
- TSPAN2 (tetraspanin 2)
- TUBA3C (tubulin alpha 3c)
- TUBA4B (tubulin alpha 4b)
- TUBG2 (tubulin gamma 2)
- UBQLN4 (ubiquilin 4)
- USP19 (ubiquitin specific peptidase 19)
- VGLL3 (vestigial like family member 3)
- WFDC2 (WAP four-disulfide core domain 2)
- WT1-AS (WT1 antisense RNA)
- XYLT2 (xylosyltransferase 2)
- ZBTB22 (zinc finger and BTB domain containing 22)
- ZNF222 (zinc finger protein 222)
- ZNF528 (zinc finger protein 528)
- ZNF767P (zinc finger family member 767, pseudogene)
